BF-44-HD37_10uM
Homo sapiens, Harmonizome dataset NIBR DRUG-seq U2OS MoA Box Gene Expression Profiles

Dose=10uM, 3-[5-[[5-(4-Chlorophenyl)-1,2,4-oxadiazol-3-yl]amino]-2-methylphenyl]-1,7-dimethyl-1,6-naphthyridin-2-one, Angiogenesis Inhibitors;KIT (C-KIT) Inhibitors;PDGFRalpha Inhibitors;PDGFRbeta Inhibitors targeting KIT, PDGFRA, PDGFRB (Novartis, 44200047)

Link: https://pubchem.ncbi.nlm.nih.gov/compound/44200047
Set type: drug perturbation
Association: gene-drug perturbation associations by differential expression of gene following drug perturbation
Measurement: gene expression by RNA-seq

Increased expression (140):
MT2A, MT1E, HMGA1, TGM2, KISS1, OCIAD2, ATOX1, FAU, NME1, SYTL3, RPL37A, RPL18A, UBC, RPLP2, SSR3, UPP1, RPL38, RPS15, MRPL52, C19orf33, RPLP1, RPS7, CLMB, NDUFAF8, ALPL,
RPS27, SNU13, KCNMA1, ROMO1, MRPL14, RPL31, MTLN, PSMB3, EIF4EBP1, RPS3, TRAP1, KRT18, MFSD2B, COTL1, PSMD2, CAPN2, SPHK1, RPS29, RPL27, ZNRD2, RPS21, POU4F3, TIMM13, FIBCD1, CHURC1-FNTB,
RPS10, EIF6, NDUFA11, GPA33, MDFI, TXNRD2, TIMP1, RPS14, HSPA8, S100A6, UQCC3, SMAGP, NOP16, MRPS34, TAGLN, MYDGF, ATP5F1E, PFDN2, CAMK2N1, MRPL58, MRPL36, RPL22L1, MYEOV, RPL19, RPS5,
CIB1, SSR4, PHC2, RPLP0, RPL30, DMAC1, NDUFB10, NDUFC1, POLR2F, UBA52, NAA10, TUBA1C, SLC25A37, CASP4, FXYD5, GSTO1, RPS12, FGF5, POLR2L, IFRD2, RPS18, BOLA2B, DNPH1, SH2D5, CALB2,
ASL, DCTPP1, KRTAP2-3, GADD45GIP1, MYH16, TXNL4A, SNRPD2, CLIC1, HRNR, SCO2, RPL28, TMEM163, TMEM147, ARC, PYCR1, MRPL13, TSTD1, FOXD1, ZNHIT1, UROD, TWF2, MRPS18B, UQCR11, RPL23, C12orf42,
DNMBP, MRPL15, PTPRF, CATSPER1, RPL13A, NDUFB9, RUVBL2, YIF1B, UQCRQ, ATP6V0B, ATP5MF, VIM, ATP5MC1, DPF3, METTL26

Decreased expression (131):
CRYAB, CLPTM1L, DHRS2, MAGED1, TNNI3, GSN, DHCR7, ID1, CPA4, NFKBIA, PKM, WNT6, HSPB1, TMSB4X, DNAJB2, MYL6, CD70, PTMS, KRT81, SLC12A7, FTL, IGFBP5, FTH1, LOXL4, SERTAD3,
CRIP2, FADS2, MFAP2, TPM1, GPC1, KRT17, UBL4A, MARCKSL1, DDIT4, GABARAP, TNNT1, SCD, HAPLN1, TBC1D17, ARPC5, CDPF1, MUSK, POTEF, CHD4, DEPP1, PHGDH, TPI1, SAMD1, TINAGL1, C1orf198,
SMARCD3, HMGN1, ZER1, EDN2, SMIM29, ASS1, MDK, PPME1, PPP2R1A, KLHDC8B, BRD2, GRN, GNB2, ROGDI, PDXK, CKB, HNRNPAB, NONO, FDFT1, ZC3HC1, CCNI, METRNL, LMNB2, KPNB1, CLDN4,
FASN, CLCN7, LSM14B, RNF5, GAS6, AGBL5, FZD2, RRM2, HOXC9, CLU, ACACA, GPRC5A, GNAZ, ZFYVE26, PIMREG, HNRNPD, GKN1, DGAT1, SREBF2, COL1A1, HLA-C, LPCAT3, S100A10, SUPT5H, FBXW7,
MAFA, NCOA3, JUND, PRIM2, SOX4, ABLIM1, MAB21L4, FXYD6-FXYD2, JDP2, KRT14, WDR6, CEP76, RBPJ, SYNPO, TK1, LAMA5, SQSTM1, MIEN1, ERG28, TARDBP, MXRA8, USP11, RALY, ACAD9, FSTL3,
GPX4, MARK2, TNNT2, AHNAK, S100A4, RNASEH2A
